Organism: Homo sapiens
Source: Harmonizome dataset NIBR DRUG-seq U2OS MoA Box Gene Expression Profiles
Set type: drug perturbation
Association: gene-drug perturbation associations by differential expression of gene following drug perturbation
Measurement: gene expression by RNA-seq

Increased expression (2):
BUD31 RPL34

Gene set: CA-61-VV83_0.1uM
Dose=0.1uM (Novartis)
